Gene set: TG-02
Species: Homo sapiens
Database: Enrichr library LINCS L1000 Chem Pert Consensus Sigs
Set type: genes differentially expressed after treatment with a drug or compound
Resource: https://maayanlab.cloud/sigcom-lincs/#/Download

Up-regulated or higher (247):
LAPTM4B, G0S2, NME1, UCKL1, REEP5, RTL8C, PPARG, GOT2, STK39, MCTP1, CAV2, FLNB, CEACAM8, NAV3, COLEC12, ACOT7, PFN2, POSTN, NYNRIN, FJX1, PLVAP, SEL1L3, NUCB1, CTSC, ACKR3,
DSG2, PPP1R13B, VAMP3, CISH, FXYD5, ACACA, FASN, ATP6AP1, IDE, BHLHE40, CCND2, PRKCZ, IFRD2, WLS, PPIB, MGLL, CYP2J2, TRIO, MOK, COL1A2, TGFA, FMO2, TNNT1, HSPG2, CTSZ,
TSPAN1, CTSK, KCNK12, DVL1, CHD7, BMP2, LAP3, COL6A3, LPL, PLAT, LRBA, ARPC1A, COG5, FOXJ3, TGFB1I1, FABP4, WSB1, PDIA4, NRP1, ABCC1, LAMB1, ENPP2, PPP2R5E, SLC12A7, SMTN,
DDX21, PLXNA3, MAOA, ATP10B, STEAP1, MRC2, PFKM, NDUFB2, ACTN1, TPD52, LAMC1, EGR2, MFAP2, MECOM, SFN, SLIT2, RHOBTB3, PBX3, IL1A, ACO2, AKR1C3, GABRE, B4GALT5, TIMM22, BCAP31,
RPL10, TPD52L2, SAMSN1, NOLC1, GSTM3, SRPX2, BSG, TSPAN3, CAV1, PLTP, HACD1, CD320, CKB, ADK, HLA-DQA1, SCG5, LGALS3BP, TCIRG1, ROBO1, PPT1, LPCAT1, NDUFAF3, PLIN1, NECAB3, PLOD2,
EHD2, PGAM1, THBS4, PDIA6, LAMB3, DMXL2, IFITM3, TRRAP, STK10, ITGAV, MAGEA3, DSE, MAGEA12, SRPX, PRAME, LGALS4, LAMB2, CIDEA, CARS2, MXRA7, FAM120A, FGFBP1, COL4A1, AHCY, GOLM1,
GASK1B, ITPR3, DKC1, FAM50A, PTHLH, MAPKAPK3, TSPAN7, SLC39A6, A2M, CGA, DLD, CCL20, RSU1, COX17, SDF4, GUCY1A1, RTN2, PAICS, AZGP1, EPCAM, QPRT, PLA2G2A, NXN, AKR1C2, CDA,
GPI, S100P, AGPAT2, ITGAM, CAVIN1, VWF, CDCP1, CTSG, P2RX5, IL7R, ANXA3, EFNB2, DDR2, IRAK1, MYOF, EIF5A, PGC, CFI, CYBRD1, MDFIC, DEFA4, UBE3C, SERPING1, NDUFS8, TNFRSF25,
MAGEA6, EGR1, FOXF1, ACO1, CIDEC, PHKA1, ELN, ANKRD11, EIF4G1, CCDC86, VPS35, FBN2, DNAAF5, MMP9, AKR1B1, TSPAN4, PPP1R14B, NADK, AKR1C1, MMP2, ZSCAN18, SCUBE2, GLG1, EHD4, DACH1,
TFF3, RPIA, UBE2E3, EIF4G3, ASB13, ABLIM3, CYFIP1, BACE2, HMGA2, HMGCS2, PCOLCE, SGCB, RCAN2, OXCT1, SRM, PCOLCE2, ANXA11, PNKP, FAM162A, ALDH1A3, ADIPOQ, CXCL13

Down-regulated or lower (246):
DUSP5, ALDH1A1, SGK1, GAS1, YWHAE, HSPA1A, CRK, METTL18, GADD45B, TUBB2A, SERPINB4, NHERF1, SPRR3, NEDD9, SYT17, CCNA2, NEU1, FBXL14, IDI1, EDN3, LAT2, SOX4, MRPS2, GTPBP8, PMAIP1,
COIL, BMP7, ATF3, PURA, IMP3, BAZ1B, VTCN1, DNAJB1, RARRES1, MT1HL1, ASXL2, CCDC28A, MED6, PROM1, PELO, RRM2, KRT13, IER5, NAT1, CD55, NMI, POLR1D, SFRP1, HERPUD1, PEG3,
POLDIP3, CITED2, TSC22D3, CX3CR1, KCNN2, PLK2, EED, ATP1B1, ZBTB18, FEM1B, STAR, MT1G, WEE1, LBH, JUND, BTG2, RPL36AL, ARID4B, RNF167, TXLNA, FABP7, OPN3, SCN3A, ARL4A, ZHX2,
AKAP7, TSC22D2, PRUNE1, LXN, CENPU, RPP38, ISG20, MEIS1, DAAM1, SERPINB9, TFPI, PDCD4, SUCO, FOXO4, ID2, CDKN2AIP, GLRX, MKNK2, MAPK6, EZH2, PEG10, DAPK1, GABRP, MMP7, EIF4EBP2,
SLC15A2, RHOB, NDC80, FASTKD5, DDIT4, SAP30, INPP1, FGB, TMPO, PHF20, GCH1, MRPL18, MFGE8, SF3B5, TBPL1, SLC1A1, TSC22D1, DNAJA1, FOXO1, BAG3, B3GNT2, KAT7, MARCKSL1, HSPA2, MAFB,
IRF7, APOBEC3B, CLU, TOB2, TOB1, SLC19A2, EPS8, ZFP36L2, EAPP, ELF1, ARF6, SLC38A2, CCNB1, KIF20A, SPOCK1, SLC30A1, ACBD3, KLF4, RASSF2, EIF4A3, TENT5C, ELF5, BTG1, BCL3, MGAT2,
METAP2, EIF5, USP1, HPGD, DEFB1, TMX4, XBP1, UBE2S, ARHGEF3, GOLPH3L, VEZF1, RND1, BAMBI, MCL1, ASF1A, TTK, CD99, PBX1, PLXNC1, DCN, TRIM22, ADGRG2, ZNF185, RBM38, SIRT1,
ZWILCH, KRT23, PPP2R3C, PPM1D, HECA, DUSP10, TNFSF10, HMGCS1, JCHAIN, SUV39H1, S100A7, PAPSS2, SQLE, RBM34, TUBD1, ENC1, MT1H, RGS2, HOXA5, MT2A, ASPM, MRFAP1L1, MID1IP1, CDC42EP4, FGG,
GSPT2, TFAP2C, CDK7, HSPH1, PIP5K1B, ZNF430, PNRC1, LIPT1, ABLIM1, PTP4A1, HSPA8, SLC6A14, CCNB2, ATMIN, CSGALNACT1, CDKN1B, RNF139, MAT2A, MAL, CGRRF1, CEBPB, KRT15, ADRB2, NAV2, SEPHS1,
BAZ1A, DYRK3, DKK1, TINF2, VCAN, SHOC2, ZC3H4, INSIG1, CDKN1A, RGCC, CCNG2, KANSL2, TGIF1, FZD7, CDKN3, ALDH3A1, NUSAP1, DNAJB4, YY1AP1, CEBPA, PUM2
